Organism: Mus musculus
Source: Enrichr library RNAseq Automatic GEO Signatures Mouse
Set type: genes differentially expressed between conditions of a GEO RNA-seq study

Up-regulated or higher (250):
Cdkn1a, Sdc1, Flrt2, Gm7993, Rps7-ps3, Sh3kbp1, Baz1a, Emp1, Inf2, Ifitm2, Spry2, RP23-220F20.2, Pxdn, Rhob, Lpin1, Evl, Epha2, Fosl2, Ufsp2, Clca3a1, Hmgb2, Emilin2, Eml1, Zfp36l1, Hnrnpul2,
Hectd1, Cox8a, Rbpms, Acp1, Bdnf, Arhgap22, Mgat2, Pdia6, Trib2, Aldh7a1, Chst1, Vcl, Eid1, Susd6, Col3a1, Bcl6b, Bzw2, Fkbp3, Gale, Psma3, Ltbp4, Cpsf3, Dglucy, Pcdh1, Cdc42bpg,
Crip2, Adamts1, Asap2, Cldn6, Rarres1, Atp5mj, Tpt1, Dlgap5, Krt20, Phlda1, S100a6, Cenpa, Thbs2, Ccng1, Etv1, Ywhah, Dock8, Nek9, Strn3, Slc16a3, Spp1, Trmt5, Tsc22d1, Mta2, Mrpl33,
Ereg, Ost4, Syne2, Trp53inp1, Dusp4, Chd9, Hdac9, Gm9843, Slc14a1, Ywhaq, Ckap2, Mtmr11, Anxa8, Ifi27, Btg2, Snx6, Sec23a, Cpe, Acss2, 6030458C11Rik, Ankrd50, Rhoj, Cad, Taf6l, Kidins220,
Eef1g, Fosl1, Ctnnal1, Sav1, Junb, Vipas39, Notch1, GM9864, Tut1, Rab3gap1, Sipa1l1, Fcf1, Hes1, Errfi1, Bscl2, Plk2, Ptgr2, Nop10, Lamb1, Arf6, Ahsa1, Egr1, Otud4, Erh, Hif1a,
Tdp1, Ralgapa1, Eml3, Rab10, Twist1, Dlst, Txnip, Osr1, Miga1, Npy4r, Scfd1, Sag, Smtn, Mrc2, Nin, Gja1, Dkk2, Ccn2, Eif2s1, Ccn1, Calr, Calm1, Pcnx4, Nopchap1, Tpm4,
Tuba1a, Psmc1, Hadha, Nampt, Wdr31, Ier3, Arel1, Abcd4, Trappc12, Mettl3, Ppp1r18, Tnfaip2, Rrm2, Prkar2b, Nefm, Bcap29, Noct, Frmd6, Abca1, Dcaf5, Sf3b3, Trib1, Klc1, Arap3, Eif5,
Ddx24, GM10040, Rasa3, Ssu72, Cdc20, Fgfr1, Eif2b2, Nefl, Hbegf, Spry4, Fst, Sgk1, Sf3b6, Prkn, Dap, Slc38a6, Laptm4a, Hsp90aa1, Arsj, H1f0, Smim10l1, Ddb1, Preb, Apobec3, Foxg1,
Rock2, Ier2, Klhdc4, Ppm1a, Orc5, Nemf, Odc1, Glipr1, Klf4, Ghr, Atxn3, Sox4, Mark3, Chpf2, Nrg1, Tacc3, Dusp6, Slc12a4, Kif3c, Dsg4, Nrp1, Churc1, Cd14, Ifitm1, Vldlr,
Ercc1, Atg2b, Nxf1, Jun, Rpl36al, Srp72, Dio2, Bcar3, Ube3c, Gm15280, Arrdc3, Per3, Mdm2, Sema3a, Klhdc2, Pnpla6, Zfp703, Cytip, Dpysl3, Klf2, Mtss1, Ppp2r5c, Grem1, Sec24c, Mthfd1

Down-regulated or lower (250):
4930486L24Rik, Abcb6, Abhd14b, Adam8, ADSS, Afg3l2, Agap1, Agfg2, Aida, Aldh1l2, Ankrd44, Araf, Arhgap6, Arhgdib, Arl8a, Arpc2, As3mt, Atf6, Atic, Atp5f1a, Atp6ap2, B2m, B4galt5, Bpifb4, Brd10,
Bri3bp, Ca13, Cab39, Cacul1, Cacybp, Cadm1, Capn2, Ccnyl1, Cd276, Cdk16, Cep170b, Cfap69, Chaf1b, Clcn5, Clstn3, Cndp2, Cnn2, Cnot9, Cnppd1, Coa5, Col18a1, Creg1, Csf1, Csn3, Ctdsp1,
Cuedc2, Cyb5r1, Ddr2, Ddx17, Ddx3x, Degs1, Dgkd, Dpp7, Dtl, Dtnbp1, Eif3b, Eif3c, Eif5b, Enoph1, Eprs1, Ergic1, Ermp1, Fam168b, Fam20c, Fbln2, Fnip1, Fnip2, Ftl1, Gask1b, Gbp3,
Gbp7, Gla, Gm2381, Gns, Gpc1, Gpnmb, Grn, Gvin2, H2-D1, H2-K1, H2-Q4, H2-T24, Hdac6, Hells, Herc6, Hpse, Hspd1, Ide, Ifi44, Ifih1, Ifit1, Ifit3, Impact, Irf7, Irs1,
Itgb7, Bri3, Ivns1abp, Jade3, Kif11, Kif5b, Klhl22, Klhl30, Lamb2, Lamp2, Lgals3bp, Limk1, Lman1, Loxl4, Lpgat1, Lrrc58, Ly9, Maoa, Mapk3, Mapkapk2, Marchf5, Mbd2, Mcm3, Mcm6, Med14,
Mgat4b, Mitd1, Mndal, Mov10, Msto1, Psap, Mvb12b, Myh14, Myo1g, Naa12, Nars1, Ndst1, Ndufb11, Niban1, Nptxr, Nrp2, Nucleolin, Oas2, Oas3, Oasl1, Oasl2, Ogfr, Ogn, Id3, Otud5,
Parp11, Pcgf5, Pex5l, Phf11d, Phldb2, Pias2, Pla2g4a, Plac8, Plagl2, Plp2, Plxnd1, Ppp1r15b, Pqbp1, Praf2, Psph, Ptgfrn, Ptp4a1, Rab7, Rbm15, Rbm3, Renbp, Retreg2, Rflnb, Rragc, Sardh,
Scarb2, Scpep1, Septin11, Serpinb9, Serpinb9b, Sft2d2, Sgpl1, Shfl, Slc48a1, Slc6a8, Slf2, Slfn8, Slfn9, Slit3, Smad2, Smc3, Smcr8, Smurf1, Snta1, Snx8, Soat1, Sox13, Sp100, Speg, Sqor,
Sqstm1, St3gal5, St6galnac6, Rp2, Stx2, Suv39h1, Tapbp, Tatdn2, Tcea1, Tceal9, Tcof1, Tfe3, Tgfbrap1, Thbs1, Tinagl1, Tmem131, Tmem151a, Tmem176a, Tmem176b, Tor1aip1, Tor1aip2, Tor3a, Tpcn1, Trim25, Trim30a,
Tspan11, Tspan3, Tuba4a, Uap1l1, Uba1, Uba7, Ube2l6, Ubxn4, Uck2, Vat1, Vcpip1, Vkorc1l1, Vps26a, Washc5, Wdr13, Wdr45, Wdr75, Zbp1, Zdhhc16, Zfand2a, Zfp281, Zfp518b, Zfp568, Zfp979, Zfp985

Gene list: Pd-L1 Knock Mda-Mb231 Ct26 GSE134510 1
Study: GSE134510
